# K562_GSK-LSD1 2HCl_100nM_24h

Organism: Homo sapiens
Source: Harmonizome dataset Sci-Plex Drug Perturbation Signatures
Set type: drug perturbation
Association: gene-drug perturbation associations by differential expression of gene following drug perturbation
Measurement: gene expression by RNA-seq

GSK-LSD1 2HCl 100nM perturbation in K562 cell line at 24h timepoint (Sci-Plex)

Increased expression (500):
SPTBN1, VIM, BICD1, EPB41, ADGRB3, ZNF124, AFF1, BMP2K, PPP1R9B, FAM178B, ZNF609, PKM, NFIA, YES1, ATP2B4, FBXL13, AGO3, LYN, SMARCC1, IQGAP1, CFAP161, MYO3B, ITPR2, BSG, SSH2,
MAML2, SPTAN1, FNBP1, HSPG2, ANTXR2, TTC28, SSBP3, CDC42BPA, TNFAIP8, COMT, RAPGEF1, EXOC6, FYB1, MBNL1, PHACTR4, ANK3, DAPK1, KRT8, SND1, TNFRSF1B, PPM1H, AAK1, KIAA1958, TNRC18, SLC2A3,
PTPRJ, CMBL, RABEP2, CAMSAP2, TLE2, UBE2H, EZR, NEMF, SIPA1L1, DOCK2, SORT1, SNX9, PRKCB, PICALM, NUMB, CREB3L2, TPM4, RESF1, VEPH1, TBC1D5, KCNQ5, KIF2A, UBE2K, FLNB, GPAT3,
MICAL2, LRRC8B, BCAT1, PI16, FGD6, YARS1, MYB, DIAPH3, CASS4, TAOK3, ATRX, PDS5A, ROBO2, BNIP3L, SORCS1, NAV1, INVS, YIF1B, MGAT5, SMCHD1, PPP2R5A, DCAF1, SCN9A, TOP6BL, TUT4,
LOC112694756, MYO18B, ARHGEF6, RPL37A, MED13L, AHNAK, TMEM245, KIAA0232, GFOD1, KRT19, CPPED1, KRT18, CA8, CLOCK, P4HA1, GFI1B, UBR2, APLP2, OSBPL8, PPP1R16B, LATS1, KMT2A, RICTOR, SORBS1, ATAD2,
POLH, MACO1, NCAPD2, PPM1B, MACF1, XRN1, WDPCP, VEZT, LAPTM4B, CDC14A, TM9SF3, SOS2, RHOH, DNAH8, FAM117A, UBE4B, TMSB10, KDM3B, TEC, PPP1R12B, TXK, ANKRD26, SRP72, MAP3K2, APOE,
POU2F1, STX3, AGAP1, TMEM165, HSP90B1, IGF2BP1, TNRC6B, ATM, UBE2I, HMBOX1, HECTD4, BTBD9, BPTF, SNX5, ACVR1, ITSN1, MAN2A1, SCLT1, PTGES2, ADGRE5, EVI5, PHF21A, SIK3, ORAI2, STON2,
SEC13, KIF18A, MMAB, SLC30A6, CREB1, TRAPPC9, PIP5K1A, WNT5B, CASK, RBFOX2, CYB5B, KCTD20, ACTN4, FBXO11, GARRE1, MYLIP, CLASP1, EFL1, PLIN3, PTP4A2, TOX4, SPATS2L, KIF13B, NUCB2, KIF13A,
TBC1D9B, MAP4, IQGAP2, TMEM65, DENND4A, FANCC, CDC123, ZNF800, SEC24A, FAM13A, CD53, TUBA1B, CPEB4, ELF2, MMS22L, GCC2, BAZ1B, UBXN7, CDK5RAP2, RUBCN, SLC27A2, ZMYM4, CBFB, RAB6A, APOLD1,
POLR3B, ATP1B3, CIZ1, WDFY2, FAM120A, BAZ2B, HEATR5B, TLE5, RC3H1, SLC33A1, PARP1, HERC1, PLEKHH2, VPS35, SIPA1L3, HERC2, CRY1, TBL2, ATP2A3, TM7SF3, HDAC4, MAML3, SESN2, IL16, PHF20,
TIMP1, FNDC3A, RSBN1, DSTYK, RNF111, BCKDHB, TYW1B, EYA3, F8, LARP4, GPR107, CFAP97, TNFRSF10B, ASPM, MED25, FOXP1, ELP6, CDK13, MTHFR, SERINC3, TMEM156, ROCK2, AFTPH, TRPS1, CLCN5,
STIM1, SEC24D, ITPR1, SPG7, SNX4, GTF2I, FBXL20, RPAP2, TRIM38, EZH2, NIPAL3, MYO1F, PEAK1, SESN1, SERPINB9, RPS2, PLAGL1, TRIM24, GLE1, PROCR, VMP1, MKLN1, NFATC2, VAV1, RNF144A,
SLC38A2, TRAM1, RAVER1, CALCOCO2, BTRC, DGCR2, ABCD3, ARID3A, ABHD3, CUL3, ARPC5, EEIG1, FRYL, ZNF346, DHRS3, ACSM3, CPEB3, SSR2, NUFIP2, RBM6, CCND3, SACK1A, GRB2, SLC30A7, TWSG1,
NELFE, SENP5, DENND6A, STK40, USO1, VHL, STING1, PCM1, ZRANB3, PNN, SMARCC2, CORO1C, BRI3BP, YPEL1, RRP7A, TUBB6, RAB3GAP2, PACS1, CSPP1, RPS4X, CORO2A, ZNF41, UAP1, FAM135A, MYO16,
PHGDH, DHX29, PROC, BAG4, CD55, SAMSN1, FYCO1, RPTOR, KIFAP3, GYS1, STX5, OSGEP, PCCA, COPZ1, TCERG1, RSL1D1, CTTN, STXBP3, EPAS1, RABL6, ZYG11B, KIF21A, RCSD1, TAX1BP1, ARHGAP4,
RRP36, CREM, SAPCD2, CDK19, METTL5, SLC35G2, ANXA1, TCAIM, C2CD2, PXDN, MZT2A, H4C8, TET1, OXSR1, MACROD2, CBX5, METAP1D, QPRT, BOD1L1, PELI1, IST1, KLHDC10, ARHGEF11, ARHGEF12, SPAG9,
MICAL3, LYPLA1, GOLGA1, TMOD3, KIF3B, SNRPD3, ZMIZ1, H2AC6, MORF4L1, CDC42BPB, SCAI, MAP2K1, CTDSPL2, SOCS4, RAB10, CCDC82, NCK1, CDC25C, TMEM59, CCNI, SNX25, APOC1, KATNIP, KMT2E, ACER3,
NECTIN2, ITGA5, STYXL1, SLC20A1, SHC4, TBC1D22A, TES, FUBP3, SEM1, FCGR2B, KDELR1, SIMC1, CMIP, YY1, NPEPPS, ACADVL, PIK3C2B, ABI2, SPTLC2, THRAP3, USP6NL, IL1R1, SAMHD1, AMFR, KIFC1,
HLA-E, UBAP1, RPL12, SMG7, DMWD, FSCN1, MIA2, DCTN1, ZSWIM6, LMO2, ADD1, DNAJC9, IGF2BP3, FOXO3, RTN3, SFSWAP, PKN1, SPATS2, GAB2, SERPINH1, DSCAM, SATB2, COG5, SSX3, MYO9B,
ORC4, STAT6, ACAP2, KCNK5, ASAP2, ROCK1, ACTR3C, EIF4G3, ARID4A, ECM1, PPP6R1, SAMD4A, NRDE2, KRR1, ORC6, COPS5, TMED9, CAMTA1, FN1, EIF3E, CCNY, PHACTR1, RARS2, PA2G4, ASCC3

Decreased expression (500):
MUSK, ARL15, AIG1, ZCCHC7, FAF1, ZFPM2, HBG2, RORA, SLC25A37, GABRG3, ZEB2, FGF13, RHAG, PTK2, PRKAR2B, ADGRV1, ALDH1A2, IGF2BP2, USP15, SRRM2, HBG1, RLF, GNAQ, GATAD2A, FHIT,
FLNA, CPED1, HSPA9, SRPK2, CHD9, MAP3K5, NUP153, IMMP2L, UBR4, CUX1, ST8SIA6, WRN, CDKAL1, GSE1, PI4KA, BIRC6, NMU, PSMA1, ECPAS, KMT2C, UBR1, DIAPH1, PPARD, ZMYND8, PCDH9,
JARID2, ZDHHC14, SOS1, INO80, POLA1, TBL1X, WAC, RPL15, CTBP2, RTN4, DLGAP3, PPP1R12A, REV3L, ASH1L, STAU1, RSRC1, SUPT6H, STRN3, MEIS2, FDPS, ST6GAL1, PTPRA, GALNT2, TFRC, SFTPA2,
TRA2A, GBE1, AKAP9, GNB1, PCSK6, NUP210, DNAH14, LIMS1, PSME4, UBA2, EPS15, NAP1L4, CAB39, BLVRB, LARP1, PKP4, MAN1A1, RPLP2, PUS7, FTL, DDX56, CNST, RPL18, CHD4, KHDRBS1,
LRIF1, DEAF1, MYO1D, MKI67, CHD1, FASN, UQCRH, ASAP1, TCF12, TPR, RPS5, LTBP1, MBOAT2, VTI1A, CNKSR3, POLR1B, ELOVL5, VWDE, TRRAP, TCF25, PKN2, SLC25A17, NSMCE2, MFGE8, MTHFD1L,
SUPT3H, GSK3B, SF3B3, AKAP11, CTSD, SLC25A13, NUP107, PUM1, ANP32B, TMC6, TUSC3, UBE2R2, GALNT5, HS3ST3A1, TNPO3, ILF3, STRIP2, JMJD1C, GMDS, ACBD6, PDE4DIP, UGGT1, SRMS, XRCC5, HSPA5,
RNF217, CAMKMT, LYRM4, ANK1, HNRNPC, GGA2, MAP1B, CLASP2, CRTC3, ETFA, PPP6R2, NRF1, JAK2, SRSF4, SMYD3, SFXN5, SLC6A8, TBC1D32, KIF18B, ARHGAP6, CLTCL1, NR6A1, EIF2B3, HERC4, KDM4B,
RPS9, USP48, NDUFA10, TBCE, YAF2, LRPPRC, CRLF3, ACOT7, DNAJC1, IGF2R, BTBD7, PBRM1, CR1L, CCDC12, BCR, MSN, XPO5, OPA3, VKORC1L1, SPPL3, DNMT1, MAP3K4, ENO1, LUZP1, NFYC,
EHBP1, CHD1L, EIF1, C1orf159, DNAJC2, VAPA, DARS1, TET3, RALY, TCF7L2, BACH2, ACACA, MOB3B, HPCAL1, RHOBTB3, GPHN, BAZ1A, LIN9, HBE1, ICE2, EEF1D, KCTD11, GANAB, RFWD3, GDA,
AK2, QKI, CLPTM1, CLNS1A, DYRK1A, NOL4L, TMEM41B, P4HB, GFM1, SELENOI, RAI14, REPS1, CCDC66, RPL27A, TMEM164, STAT5A, KHDC4, SMG1, MTFR1, THEM4, FKBP5, GPC5, ABHD5, INTS9, ACSS2,
PPM1F, TLK1, GART, TENM1, SUGP2, WSB1, MDN1, GNPDA1, E2F3, PTBP2, NRDC, ARHGAP21, MCPH1, CSNK2A2, EML4, USP47, BAIAP2L1, SLC39A10, GDNF, GALNT11, MINDY3, VRK1, EIF3H, SMARCA4, CRKL,
GABPB2, LDLR, CRADD, CKAP5, WWOX, ETF1, CEP192, SMC1A, DHX34, TM9SF4, PUM3, PRMT3, RPLP1, EIF4B, INTS10, ARHGAP18, PPP6R3, SQLE, NNT, BABAM2, TAF2, CMPK1, LRP8, ABCF2, CFAP20DC,
ANO10, HIBADH, FAM168A, POT1, RCC1L, LPIN1, TANK, RPS15, GNGT1, CDK6, SLC25A42, ITFG1, ATP5F1C, SEMA4B, TYW1, HOMER1, GTF2E2, PARD3, PDE4A, PCNX4, G3BP2, ARID1B, GALNT10, WARS1, RBM15,
RBM25, CNOT1, ELAPOR2, VIRMA, ZYG11A, NLRP1, SUN1, CCDC57, KLHL18, TMEM131, SEC31A, CDIN1, KAZN, DHX15, SERPINB6, MAPKAP1, RPL30, PRDX4, AFG2A, MINDY2, MARCHF6, MECR, STIL, CS, UBE2E3,
CHD7, TANGO2, MRPS27, OGDH, ANAPC5, FOXN2, XRCC2, ACTG1, GALNT15, NAA50, PAICS, SEMA3A, HMGCS1, PTPN7, TRAPPC10, LRRC61, POM121, ZNF644, DPH6, ENOSF1, ZDHHC17, KMT5B, CTCF, CCDC47, SCG3,
IPO11, IARS2, GCLM, FAT1, SUMF2, KDM5B, FAF2, CNTNAP2, MYO19, PDIA3, EIF3B, UBL4A, NDUFV1, AGO1, DTNBP1, EIF3I, FCHO2, ZNF106, AATF, USP24, DNAJC7, TUBB, CWC27, ADAT2, USP37,
XPO4, MYO9A, NALF1, RHCE, RPS16, GEMIN5, HMGCR, NMRAL1, IPO5, ERCC8, ZNF782, PCYT1A, HSPD1, CLEC16A, CEP85, USP34, RPS6, N4BP2L2, PPIL2, ILRUN, MCU, YWHAQ, HLCS, RPS11, AKAP10,
CARNMT1, NPAT, TBC1D15, USP25, RO60, TXNIP, AFMID, EXOC2, ITSN2, CUL5, RBM20, SNRNP200, DDOST, ATP5MC2, PHC3, MAN1A2, TTC3, ABCA3, ERI1, COPG1, LARS2, PLEKHB2, CDR2, RUFY2, NDUFV3,
SLC25A16, RPS6KA3, EXT2, DDX17, HBA1, AP3D1, PLCD1, RTTN, GPBP1, TUBGCP5, MRPL13, PCMTD1, PPIG, ACAD10, VOPP1, ANKRD28, SLC15A4, GPR137, MKNK2, MPHOSPH9, ATXN2, ITFG2, TIMM23, CENPB, KLHL22,
KIF15, PTK2B, CLTC, KIF4A, TM9SF2, PPA2, MRPS31, MRPS35, EFTUD2, SREBF1, CDH12, RAB28, SEH1L, ARTN, HIP1, UTP20, MATR3, HADHA, NEBL, RPS23, TBCD, GCFC2, WDR33, TFDP1, PDE3B
